Organism: Homo sapiens
Source: Enrichr library RummaGEO DrugPerturbations 2025
Set type: genes differentially expressed after treatment with a drug or compound
Resource: https://rummageo.com/

Up-regulated or higher (1210):
ABCA3, ABI3, ABL2, ABLIM1, ACACA, ACD, ACE, ACER2, ACER3, ACOT11, ACOT9, ACR, ACSL5, ACSM4, ACSS1, ACVRL1, ADAM15, ADAMTS18, ADGRF5, ADGRG1, ADGRL4, ADPRH, ADRB2, ADSS2, AFAP1L1,
AFDN, AFF1, AGFG2, AGO4, AGPS, AGTPBP1, AK9, AKAP12, AKTIP, ALDH3A2, ALG10B, ALPK3, ANGPT2, ANKRD50, ANKRD55, ANKS1A, ANO2, ANO6, ANXA2R, ANXA4, ANXA9, AP1B1, APH1A, APLN, APLP2,
APOL3, APOLD1, APP, ARAP3, ARFGEF2, ARFGEF3, ARG2, ARHGAP17, ARHGAP18, ARHGAP21, ARHGAP23, ARHGAP24, ARHGAP25, ARHGAP26, ARHGAP27, ARHGAP29, ARHGAP31, ARHGAP4, ARHGAP45, ARHGAP9, ARHGDIB, ARHGEF10, ARHGEF12, ARHGEF15, ARHGEF28,
ARHGEF37, ARHGEF7, ARID4A, ARL15, ARL4A, ARL6IP1, ARMC5, ARMCX4, ARMCX6, ARPIN-AP3S2, ARPP19, ARRB1, ARRB2, ARVCF, ASAP2, ASGR1, ATF6, ATF7, ATF7IP, ATF7IP2, ATOSA, ATP10D, ATP11A, ATP11B, ATP13A2,
ATP5IF1, ATP6AP1, ATP6V1C1, ATP8B2, ATP9A, AVPR2, AWAT2, AXIN2, B3GNT5, B4GALT5, BACE2, BAG1, BAZ2B, BCAT1, BCHE, BCL10, BCL6B, BCR, BLCAP, BMP6, BMPR2, BMX, BNIP2, BOK, BORCS7,
BPTF, BTBD10, C19orf33, C1orf115, C20orf96, C6orf141, CA2, CABP4, CADPS2, CALCRL, CALHM2, CALM1, CAMKK2, CAMSAP2, CAPZA2, CARD10, CARD6, CARD8, CASKIN2, CASP10, CASP12, CASP6, CASTOR2, CATSPER1, CAVIN2,
CAVIN4, CBX2, CBX5, CCDC126, CCDC88C, CCL14, CCM2L, CCN2, CCNA1, CCNJ, CCNJL, CCNY, CCNYL1, CCPG1, CD163L1, CD22, CD34, CD55, CD9, CD93, CD99, CDC14A, CDC42BPA, CDC42BPB, CDC42SE2,
CDH13, CDH5, CDK17, CDK2AP1, CDK2AP2, CDS2, CDYL2, CEACAM1, CEACAM21, CEMIP2, CEP112, CERT1, CFAP54, CGNL1, CHD7, CHKA, CHST12, CIC, CIDEB, CLASP2, CLCN3, CLCN4, CLDN10, CLDN5, CLEC14A,
CLEC1A, CLEC9A, CLN3, CLN8, CMIP, CMTM3, CMTM7, CMTM8, CNKSR3, CNOT6, CNOT6L, CNTNAP3, CNTNAP3B, CNTNAP3C, COBLL1, COL21A1, COL4A5, COMTD1, COQ7, CORO7-PAM16, COX20, CPAMD8, CPEB3, CPNE2, CPNE8,
CRACD, CRACDL, CRACR2A, CRACR2B, CREBL2, CREM, CRIM1, CRIP2, CRTAC1, CRYBB2, CRYBB3, CSGALNACT1, CSNK1G1, CTC1, CTNNA1, CTNND1, CTSD, CTSS, CTSZ, CUBN, CXADR, CYB5D2, CYP1A1, CYP26A1, CYRIA,
CYTH1, CYYR1, DAAM1, DAB2IP, DAG1, DAPK1, DBNDD1, DCAF12, DCAF7, DCHS1, DCLK1, DCP2, DDAH2, DDI2, DDX52, DDX60L, DENND11, DENND4C, DENND6A, DGKH, DHCR24, DHRS1, DIP2B, DIPK1B, DIPK2B,
DLL4, DMTN, DNAJC5, DNAJC6, DOCK4, DOCK6, DOCK9, DPY19L1, DUS4L-BCAP29, DUSP18, DUSP22, DUSP4, DYNC1H1, DYRK1A, DYSF, ECE1, ECSCR, EDN1, EEF2K, EFCAB14, EFEMP1, EFNA1, EFNA4, EFNA5, EFNB2,
EGFL7, EHD4, EIF4EBP2, ELAPOR2, ELK4, ELMO1, ELOF1, EMCN, EMP1, ENG, ENTREP1, EPB41, EPB41L4A, EPHA2, EPHB4, EPHX4, EPS15, EPS8L1, ERG, ERG28, ESAM, ESM1, ESPN, ETFBKMT, ETNK1,
ETV6, EVA1C, EXOC3L1, EXOC6, EXTL3, F2R, F2RL1, FAABTP, FABP5, FAM107B, FAM110D, FAM117A, FAM124A, FAM124B, FAM171A1, FAM171A2, FAM171B, FAM174B, FAM222B, FAM241A, FAM43A, FAM78A, FAR2, FAT4, FBLIM1,
FBXL7, FBXO28, FCHO2, FCHSD2, FERMT3, FES, FEZ2, FGD5, FGD6, FGFR1OP2, FHIP2A, FILIP1, FLCN, FLII, FLOT2, FLRT2, FLT1, FLT4, FMNL2, FMNL3, FNBP1L, FOCAD, FOXC1, FOXO1, FOXP1,
FRMD3, FRMD4B, FRMD8, FRYL, FSCN1, FUT1, FZD4, FZD5, GAB2, GABARAP, GALNT1, GALNT15, GARRE1, GATA2, GATAD2B, GCNT2, GDF3, GDPD5, GFM1, GFOD1, GFOD2, GIMAP1, GIMAP2, GIMAP4, GIMAP5,
GIMAP6, GIMAP7, GIMAP8, GINS3, GIPC2, GIT1, GIT2, GJA1, GLCE, GLOD4, GMFG, GMPR, GNA14, GNAI2, GNAQ, GNB5, GNG11, GNGT2, GNS, GPIHBP1, GPR143, GPR19, GPR4, GRAMD1C, GRAP,
GRAPL, GRB10, GRN, GUSB, H1-8, H2AZ2, HBEGF, HCLS1, HDAC7, HEATR5A, HEATR5B, HECA, HECTD3, HECW2, HELZ, HERC1, HES2, HHEX, HHIP, HID1, HIF3A, HIP1, HIP1R, HIVEP1, HLA-DPA1,
HMGB2, HMGB3, HMGCR, HMGN3, HMOX2, HNRNPA2B1, HNRNPA3, HOOK3, HOXB7, HOXB8, HOXD1, HOXD8, HOXD9, HPSE, HRNR, HS3ST1, HSPG2, HYAL2, HYAL3, IBA57, ICA1, ICAM2, IFNAR1, IL6R, INKA1,
INO80C, INO80D, INPP4B, INPP5D, INPP5K, IP6K1, IQGAP1, IQSEC1, IRF6, IRGQ, ISY1-RAB43, ITGA2, ITGA6, ITM2A, ITM2B, ITPK1, ITPKB, ITPR2, ITSN1, ITSN2, JADE3, JAG2, JMJD1C, JOSD1, JUP,
KALRN, KANK1, KANK3, KAT7, KBTBD11, KBTBD2, KCNH4, KCNN3, KCTD12, KCTD20, KCTD8, KDM3B, KDR, KIAA0040, KIAA0586, KIAA1217, KIAA1549, KIAA1671, KIF13B, KIF17, KIF3C, KIF9, KLF11, KLF3, KLHDC8B,
KLHL3, KLHL4, KRT18, KSR2, KTN1, L3MBTL3, LACTB, LAMP3, LANCL3, LAPTM5, LATS2, LBR, LDB2, LDLRAD3, LDLRAP1, LDOC1, LEPROT, LFNG, LGALS9, LIMCH1, LIMK2, LIMS1, LIMS2, LIMS4, LIX1L,
LLGL2, LMBR1, LMO2, LNX1, LNX2, LRMDA, LRP8, LRRC1, LRRC3, LRRC32, LRRC57, LRRC70, LRRC8A, LRRC8C, LRRFIP1, LUZP1, LY6G5C, LY75-CD302, LYL1, LYN, LYPLA2, MACF1, MACO1, MADD, MAFB,
MAGT1, MALL, MAML3, MANSC1, MAP2K6, MAP3K11, MAP3K3, MAP4K2, MAPK11, MAPRE2, MARCHF3, MARCHF8, MARCKS, MARCKSL1, MARVELD2, MAST4, MCAM, MCOLN1, MCTP1, MDFI, MED12, MEF2C, MEI4, MERTK, METTL25,
MEX3A, MEX3B, MFAP3, MFNG, MFSD1, MFSD11, MGP, MGST2, MID2, MINDY1, MMEL1, MMP15, MMP16, MMRN1, MMRN2, MOAP1, MOB2, MPG, MPZL3, MRC1, MROH1, MSANTD3-TMEFF1, MSMP, MSR1, MSRA,
MTFP1, MTMR10, MTMR12, MTSS1, MTURN, MTUS1, MYCBP2, MYCN, MYCT1, MYL2, MYL4, MYLK2, MYO1D, MYO5A, MYO5C, MYO6, MYO7A, MYORG, MYZAP, N4BP2, N4BP3, NALCN, NANOS3, NAPSA, NBEAL2,
NCOR1, NDRG3, NDRG4, NEDD4L, NEDD9, NEK3, NES, NFAT5, NFATC1, NFATC2, NFATC3, NFIB, NHERF2, NHSL1, NHSL2, NHSL3, NKIRAS2, NLK, NLRP12, NMI, NMT2, NOD1, NOL4L, NOTCH1, NOTCH4,
NOVA2, NOX4, NPAT, NPBWR1, NPC2, NR2C2, NR2F2, NR3C2, NR5A2, NRARP, NRAS, NRN1, NRROS, NTAN1, NTN4, NUAK1, NUCKS1, NUDT14, NUDT19, NUMB, OAS3, OCIAD2, ODF2L, ORAI2, OSBP2,
OSBPL10, OSBPL3, OSTF1, P2RX7, P2RY2, PAFAH1B2, PALD1, PALMD, PANK3, PAPSS2, PAQR8, PARVB, PAWR, PCDH12, PCDHB14, PCGF2, PDCD6IP, PDCL, PDE2A, PDE6G, PDGFA, PDGFB, PDGFD, PDIK1L, PDPR,
PEAK1, PEAR1, PECAM1, PGAP4, PGAP6, PGM2L1, PHACTR1, PHACTR2, PHACTR4, PHEX, PHTF1, PIEZO2, PIK3C2B, PIK3CB, PIK3CG, PIK3R1, PIK3R3, PIP5K1C, PITPNM2, PKHD1L1, PKIA, PKN1, PKN2, PKN3, PLA2R1,
PLAAT3, PLCB1, PLCG1, PLCG2, PLCL2, PLCXD2, PLD2, PLEKHA1, PLEKHA3, PLEKHG1, PLEKHG5, PLEKHM1, PLK2, PLPP2, PLPP6, PLS3, PLSCR4, PLXNA2, PLXNA4, PLXND1, PML, PODXL, POF1B, PON2, POU2F1,
PPFIBP1, PPM1F, PPP1R13B, PPP1R13L, PPP1R16B, PPP1R2, PPP1R3B, PPP4R1, PPY, PRAG1, PRCP, PRDM11, PREX1, PREX2, PRICKLE1, PRKAR1B, PRKCE, PRKCH, PRKD2, PRKX, PRMT2IP, PROB1, PROSER1, PROSER2, PROX1,
PRR29, PRRG1, PRSS23, PRXL2A, PRXL2B, PTBP3, PTCHD4, PTK2, PTPN14, PTPRB, PTPRE, PTPRK, PTPRN2, PTPRR, PTTG1IP, PXDC1, PXDN, QKI, RAB11A, RAB30, RAB3IP, RAB43, RABIF, RAC2, RAG1,
RALA, RALB, RALGAPA2, RAMP2, RANBP10, RAP2B, RAPGEF1, RAPGEF2, RAPGEF3, RAPGEF4, RAPGEF5, RAPH1, RASAL3, RASGRP3, RASIP1, RASSF2, RASSF7, RASSF9, RB1, RBM38, RBMS2, RBP7, RC3H1, RC3H2, RCC2,
RDX, RELL1, RELN, RENBP, REP15, RESF1, RGL2, RGS12, RGS19, RGS3, RHNO1, RHOBTB1, RHOJ, RIMKLB, RIN2, RIPOR1, RLN2, RMND5A, RNF103, RNF115, RNF138, RNF141, RNF144A, RNF152, RNF168,
RNF19A, RNF38, RNPEPL1, ROBO4, ROCK2, RP1L1, RPGR, RPH3AL, RPL36AL, RPP25, RPS6KA1, RPS6KA3, RRAGC, RTL10, RTN3, S100A10, S1PR1, SAMD9, SAMSN1, SAP30, SASH1, SCAF11, SCAMP5, SCARF1, SCD5,
SCN5A, SCNN1B, SCRN1, SDR42E1, SEC14L1, SELENON, SEM1, SEMA3F, SEMA3G, SEMA6B, SEPTIN10, SEPTIN6, SERPINB9, SESTD1, SETX, SFT2D2, SFXN3, SGK3, SGSM1, SH2D3C, SH3BGRL2, SH3BP2, SH3BP5, SH3D19, SH3TC1,
SH3TC2, SHANK3, SHE, SHROOM2, SHROOM4, SHTN1, SIPA1, SIRAL1, SIRT2, SKAP2, SKIDA1, SLC12A6, SLC16A13, SLC17A5, SLC22A23, SLC24A1, SLC26A2, SLC26A5, SLC27A3, SLC30A1, SLC30A3, SLC37A1, SLC38A1, SLC38A10, SLC38A3,
SLC38A7, SLC40A1, SLC44A2, SLC45A3, SLC5A10, SLC5A4, SLC6A4, SLCO2A1, SMAD1, SMAD2, SMAD6, SMAGP, SMARCA2, SMARCA5, SMARCD1, SMARCE1, SMYD2, SNAP23, SNCA, SNCB, SNCG, SNN, SNRK, SOCS2, SORBS2,
SOX13, SOX17, SOX18, SOX4, SOX7, SP2, SPAAR, SPAG1, SPAM1, SPAST, SPNS2, SPNS3, SPOCK2, SPPL2A, SPRY1, SPTAN1, SPTBN1, SPTLC2, SRGAP2, SRGAP2B, SRGAP2C, SRP14, SRSF8, ST3GAL2, ST6GAL1,
ST6GALNAC3, ST8SIA4, STAB1, STAC, STAP2, STARD3NL, STARD8, STAU2, STING1, STK10, STK25, STK32B, STON2, STRBP, STRN, STX11, STX3, STX7, STYK1, SUGT1, SULF2, SUN2, SUSD1, SVIL, SVIP,
SWAP70, SWT1, SYNE2, SYNE3, SYNJ1, SYNPO, SYT1, SYTL4, TACSTD2, TAL1, TAMALIN, TANC1, TANGO2, TAOK2, TBC1D13, TBC1D22A, TBC1D30, TBC1D4, TBC1D8, TCF7L1, TCF7L2, TCN2, TDG, TDRD10, TDRD5,
TDRKH, TEAD2, TEAD4, TECPR1, TEK, TFF3, TFPT, TGFBR2, TGFBRAP1, TGM2, THBD, THBS1, THEM6, THSD1, THSD7A, TIE1, TINAGL1, TIPE1, TIPE3, TJP1, TJP2, TLL1, TLR1, TLR4, TM4SF1,
TM4SF18, TM6SF1, TM7SF3, TMC6, TMC7, TMCC1, TMEM102, TMEM109, TMEM123, TMEM127, TMEM131L, TMEM170A, TMEM171, TMEM204, TMEM235, TMEM25, TMEM255B, TMEM39B, TMEM44, TMEM50A, TMEM65, TMEM82, TMEM88, TMOD1, TMOD3,
TMPPE, TMSB4X, TMTC4, TNFAIP1, TNFRSF10C, TNFRSF11A, TNFRSF21, TNFRSF25, TNFSF10, TNFSF18, TNK2, TNPO1, TNRC6C, TOR2A, TOR4A, TP53, TP53INP1, TPD52, TPGS2, TPK1, TPM3, TPR, TPRG1L, TPST2, TRAK1,
TRIM24, TRIM47, TRMT2B, TSHZ1, TSPAN12, TSPAN13, TSPAN14, TSPAN15, TSPAN18, TSPAN6, TSPAN9, TTC39A, TTC7B, TTLL10, TTYH3, TUBA1A, TUBA4A, TXLNB, TXNDC16, TXNDC5, TXNRD2, UACA, UAP1L1, UBE2J1, UNC13D,
URM1, USF3, USHBP1, USP25, USP38, USP48, USP6NL, UTRN, UVRAG, VANGL1, VAV3, VEGFD, VEZT, VGLL4, VOPP1, VPS13C, VPS37B, VSIG10, VWF, WASF2, WASHC4, WDR37, WDR7, WFS1, WWC3,
WWP2, WWTR1, XPA, XXYLT1, YES1, YTHDC2, ZBTB42, ZC3HAV1L, ZCCHC2, ZDHHC13, ZDHHC14, ZDHHC23, ZFPM2, ZFYVE1, ZFYVE26, ZMYM3, ZNF114, ZNF185, ZNF227, ZNF266, ZNF326, ZNF33B, ZNF362, ZNF438, ZNF521,
ZNF544, ZNF620, ZNF652, ZNF704, ZNF792, ZNF799, ZNF821, ZSCAN16, ZXDA, ZZEF1

Down-regulated or lower (1031):
A1BG, ABCA1, ABCA8, ABCC9, ABHD1, ABTB2, ACAP1, ACOT12, ACOX2, ACSS3, ACTR3B, ACVR1C, ADAM11, ADAM12, ADAM33, ADAMDEC1, ADAMTS1, ADAMTS12, ADAMTS19, ADAMTS2, ADAMTS5, ADAMTS8, ADAMTSL4, ADAMTSL5, ADCY7,
ADGRB2, ADGRE2, ADH6, ADM, ADORA1, AGAP9, AKR1C1, AKR1C2, AKT2, ALDH1L2, ALDH3B1, ALG13, ALG1L2, ALK, ALKAL1, ALKBH2, ALOX15B, ALPK1, ALPK2, ALPL, AMMECR1, AMPH, ANGPT1, ANGPTL1, ANGPTL3,
ANKRD16, ANKRD34A, ANKRD42, ANKS3, ANTXR1, AOC3, AOX1, AP3B2, APBB1IP, APCDD1, APCDD1L, AQP6, AREG, ARFRP1, ARHGAP44, ARHGAP6, ARHGEF10L, ARHGEF25, ARHGEF26, ARHGEF4, ARHGEF7, ARID3A, ARL4D, ARMC9, ARNT2,
ARRDC4, ARSI, ASAP3, ASIC1, ASPHD1, ASTN2, ATP10A, ATP1A2, ATP2A3, ATP2B1, AUTS2, AVPI1, AZIN2, B3GNT9, B4GALNT1, B4GALNT4, B4GALT4, BAIAP2L1, BATF3, BBS4, BCAS4, BCL3, BCL6, BCL9L, BDKRB1,
BDKRB2, BDNF, BEST1, BICC1, BICDL2, BLID, BLK, BMPER, BMPR1A, BMPR1B, BNC1, BOC, BRSK1, BTG4, C10orf90, C11orf24, C11orf65, C13orf46, C14orf132, C16orf95, C1D, C1orf21, C1QTNF12, C1QTNF9B, C1R,
C1S, C20orf144, C2orf72, C3orf18, C4A, C6orf132, CA12, CA9, CACNA1C, CACNA1H, CACNB1, CACNB2, CAMK2N1, CARMIL1, CARS2, CATSPER3, CBX8, CCBE1, CCDC136, CCDC14, CCDC177, CCDC184, CCDC57, CCDC8, CCDC80,
CCDC89, CCL11, CCL13, CCL19, CCL7, CCN4, CD1D, CD248, CD4, CD7, CDH11, CDH17, CDH4, CDK15, CDK20, CEBPB, CEBPD, CEMIP, CFAP300, CFAP46, CGB3, CGREF1, CHAC1, CHAD, CHI3L1,
CHL1, CHN1, CHPF, CHRD, CHRDL1, CHRM2, CIDEC, CILP2, CIMAP1A, CKB, CKMT1A, CLCF1, CLDN12, CLDN18, CLEC11A, CLIC3, CLIC6, CLMP, CMKLR1, CMTM2, CMYA5, CNNM1, CNTN1, CNTN3, COL11A1,
COL12A1, COL14A1, COL16A1, COL1A2, COL24A1, COL3A1, COL5A1, COL5A2, COL6A1, COL6A2, COL6A3, COL7A1, COL8A2, COLGALT2, COPZ2, COXFA4L2, CPED1, CPZ, CREB3L1, CRISPLD2, CRYAB, CRYM, CSDC2, CSF1, CSMD2,
CSPG4, CTF1, CTSK, CXCL14, CXCL3, CXCL5, CXCR2, CYB5R2, CYGB, CYP19A1, CYP1B1, CYP26B1, CYP2C18, CYP2E1, CYP39A1, CYTH3, D2HGDH, DAAM2, DACT1, DACT3, DCBLD1, DCLK2, DCN, DDIT4, DDR2,
DENND2A, DENND2D, DEPDC7, DIO2, DIP2C, DIPK1A, DIRAS3, DLG5, DMD, DMKN, DNAJC22, DNALI1, DNM1, DOCK11, DOCK2, DOK5, DPY19L2, DRD4, DSE, DSG2, DTWD1, DUSP10, DYNC2H1, DZIP1, DZIP1L,
E2F5, EARS2, ECM1, EDA2R, EEIG2, EEPD1, EFS, EGFR, EGR1, EGR4, ELL2, ELOVL2, ELOVL4, EMB, EPHA3, EPHB3, EPOP, EPS8, EPS8L2, EPSTI1, ERBB2, ERRFI1, ESPNL, EXPH5, EXT1,
EYA4, F3, F7, FAIM2, FAM110A, FAM13A, FAM149A, FAM156B, FAM167A, FAM180A, FAM20C, FAM227A, FARP1, FASN, FAT1, FAT2, FAT3, FBF1, FBLN1, FBLN2, FBLN5, FBN1, FBN2, FBXO41, FGF1,
FGF7, FGF9, FGFR2, FGFR4, FIBIN, FIGN, FMN2, FNDC1, FOS, FOSB, FOXF1, FOXF2, FOXO3, FRMPD4, FSTL3, FTCD, FZD2, FZD7, GABBR1, GAL3ST1, GALNT5, GAMT, GAREM1, GARNL3, GAS1,
GCM2, GCNT1, GCNT4, GDF5, GDF6, GDNF, GFPT2, GGT7, GK, GLB1L2, GLCCI1, GLI2, GLIS1, GLIS3, GLMN, GLRX, GLT8D2, GMNN, GNB3, GOLGA8A, GOLGA8B, GPC1, GPC4, GPC6, GPNMB,
GPR135, GPR151, GPR156, GPR158, GPR171, GPR20, GPR63, GPR68, GPR85, GPRC5C, GPSM1, GRB7, GREM1, GREM2, GRHL3, GRIA1, GRIA3, GRIK5, GRIP2, GRK3, GRTP1, GSE1, GSTM2, GSTM5, GXYLT2,
GYG2, GZMM, HAND2, HAS2, HDDC2, HECW1, HEMK1, HIC1, HIF1A, HMCN2, HNRNPC, HOMER1, HOOK2, HOXA11, HOXA13, HOXD11, HOXD13, HPD, HR, HRNR, HS3ST2, HS3ST3A1, HS3ST3B1, HSD11B1, HSPA12A,
HSPA2, HSPB2, HSPB6, HSPB7, HTR2A, HTR7, HTRA4, ID4, IFIT1, IFITM1, IGFBP3, IGFBP5, IGFBP6, IGSF10, IKZF2, IKZF4, IL11, IL15, IL19, IL1R1, IL24, IL36R, IL40, IL7R, INAFM1,
INHBE, INTS6, INTS6L, IP6K3, IQSEC2, IQSEC3, IRAG1, IRS1, IRS2, ISL2, ISLR, ITGA7, ITGBL1, ITPKA, JDP2, JSRP1, KAZALD1, KAZN, KCNA3, KCNE4, KCNG1, KCNG2, KCNH1, KCNIP3, KCNJ5,
KCNJ8, KCNK1, KCNK12, KCNK2, KCNK5, KCNMA1, KCNQ3, KCNU1, KCNV2, KCTD13, KIF5A, KIF7, KIFC3, KIRREL1, KIRREL2, KIRREL3, KLF17, KLF4, KLF8, KLF9, KLHDC7B, KLHL17, KLHL30, KNDC1, KRABD1,
KREMEN1, KYNU, LAMA1, LAMA2, LARP6, LCAT, LDB3, LGALS12, LGALS3BP, LGR4, LHFPL1, LIME1, LIN7A, LITAF, LMCD1, LMOD1, LONP1, LOXL1, LOXL3, LPAR1, LPAR3, LPIN3, LRRC73, LRRK2, LTBP1,
LUM, LURAP1L, LZTS1, MAB21L2, MACROH2A2, MAGI2, MAN1C1, MAP3K5, MAP3K9, MAP4K3, MAP9, MAPDA, MAPK15, MAPK8IP1, MAPRE3, MASP1, MATN2, MBOAT2, MCRIP2, MED12L, MEIS1, MEIS3, MELTF, MEST, METRN,
METTL22, MFAP4, MFGE8, MFSD2A, MICU3, MITF, MKX, MLPH, MMACHC, MMD, MMP12, MMP19, MNS1, MOXD1, MPP2, MPP3, MRAS, MRC2, MRGPRF, MS4A4A, MT1A, MTCL3, MUC12, MUSK, MX2,
MXRA5, MXRA8, MYBPH, MYH3, MYH7, MYL9, MYLK, MYO16, NAALADL2, NAB2, NABP1, NALF1, NBPF10, NBPF14, NBPF19, NBPF3, NDN, NECAB3, NEFL, NEFM, NEGR1, NETO1, NEURL1B, NEXN, NF1,
NFASC, NFATC4, NFIX, NFKBID, NGEF, NGF, NGFR, NHS, NIBAN1, NKX2-3, NKX3-1, NKX3-2, NLGN2, NNMT, NOTCH2NLB, NOTCH2NLC, NPAS1, NPRL3, NPY4R2, NR3C1, NR4A2, NRK, NRXN2, NTF3, NTN3,
NUDT10, NUDT11, NXPH4, NYAP2, OASL, OBSCN, OLFML1, OLFML2B, OLFML3, OLR1, OR10AD1, OR1N1, OR4E1, ORM1, OSCAR, OSMR, OSR2, P2RX5, P2RX6, P2RY14, P3H3, PABPC1L, PABPC5, PAG1, PAM16,
PAMR1, PANK1, PANO1, PAPPA, PAQR5, PAQR7, PARP8, PBX1, PBX4, PCBP3, PCDH18, PCDHA4, PCDHGC5, PCNX1, PCNX2, PCOLCE, PDE1A, PDE4D, PDE5A, PDGFRA, PDGFRB, PDXK, PDZD4, PDZRN3, PEG3,
PER1, PERM1, PFN2, PGLYRP1, PHF24, PHGDH, PHLDA1, PHYHD1, PIANP, PID1, PIK3AP1, PIK3R2, PITX1, PKD1, PKDCC, PKN1, PLAC9, PLAT, PLEKHA2, PLEKHG6, PLEKHH1, PLEKHH2, PLPP3, PLXNC1, PM20D1,
PMM1, PNKD, PODN, POFUT2, POLG2, POU3F2, POU5F1B, PPAN-P2RY11, PPFIA2, PPFIA4, PPM1K, PPME1, PPP1R27, PPP1R3C, PPP4R4, PRCD, PRDM5, PRDM6, PRICKLE2, PRKAA2, PRKG1, PRKG2, PRR16, PRRX1, PRRX2,
PRTG, PSD3, PSD4, PTGDS, PTGER1, PTGER2, PTGES, PTGIR, PTGS1, PTN, PTPN13, PTPN3, PTPRJ, PTPRN, PTPRQ, PTPRU, PXYLP1, PYGO1, QPRT, RAB34, RAB7B, RAMP1, RASD2, RASGRP2, RASL10B,
RASL11A, RASL11B, RASL12, RASSF3, RBM47, RCAN1, RCAN2, RCN3, RCOR2, REEP2, RERG, RET, RETREG1, RFX8, RGS18, RIPOR3, RND3, RNF150, RNF24, ROBO1, RORA, ROS1, RPS6KA6, RSPO1, RSPO3,
RTL1, RTL9, RTN1, RUNX1, RUNX2, RUNX3, S1PR2, SAA2, SACK1H, SALL1, SALL2, SAMD11, SAMD12, SARDH, SARM1, SATB2, SBSN, SCARF2, SCG5, SCN4B, SCN8A, SCN9A, SDC1, SDC4, SDK1,
SDK2, SELENBP1, SELENOM, SEMA3C, SERP2, SERPINE2, SERPINF1, SERPING1, SERTM2, SEZ6L2, SFRP1, SGCA, SGCD, SH2D4A, SH3BP1, SH3PXD2A, SHANK2, SHC3, SHC4, SHROOM3, SIPA1L1, SIX2, SIX4, SLAMF9, SLC12A8,
SLC13A3, SLC16A2, SLC16A3, SLC16A4, SLC16A7, SLC19A2, SLC19A3, SLC1A3, SLC1A7, SLC22A13, SLC22A15, SLC22A17, SLC22A2, SLC22A3, SLC24A3, SLC25A27, SLC25A37, SLC2A10, SLC35D1, SLC39A6, SLC45A1, SLC4A3, SLC4A4, SLC5A2, SLC6A8,
SLC6A9, SLC7A8, SLC8A1, SLC9A5, SLCO3A1, SLIT3, SMAP2, SMARCD3, SMIM3, SMOC2, SMOX, SNAI2, SNAP25, SNX18, SOBP, SOCS1, SOCS3, SOS1, SOX5, SPAG8, SPATA31F1, SPEF2, SPEG, SPEM1, SPON2,
SPRED2, SPTLC3, SRGAP1, SSC5D, SSTR1, ST3GAL4, ST6GALNAC5, STAMBPL1, STEAP2, STK33, STK39, STMN3, STX1B, SUGCT, SUGP2, SULF1, SULT4A1, SUPT20HL1, SUSD3, SVEP1, SYCE1, SYDE2, SYNGAP1, SYNGR1, SYNPO2L,
SYT15B, SYT7, SYTL1, SYTL2, TAFA5, TAS1R3, TBC1D19, TBC1D3G, TBX2, TBX3, TCAF1, TCEA3, TCEAL7, TCF21, TDRD1, TDRD6, TEAD1, TEAD3, TENM4, TENT5B, TFAP2C, TGFBI, TGFBR1, TGFBR3, TGFBR3L,
TGIF1, THAP6, THBS2, THBS4, THNSL2, THY1, TIMP1, TLN2, TMEM119, TMEM158, TMEM176A, TMEM176B, TMEM182, TMEM190, TMEM198, TMEM200A, TMEM200B, TMEM232, TMEM8B, TMPRSS11A, TMPRSS9, TMT1B, TMTC1, TNFAIP6, TNFRSF11B,
TNFRSF8, TNFSF13B, TOM1L1, TPBG, TPM2, TPPP, TPSG1, TRABD2A, TRABD2B, TRERF1, TRHDE, TRIM41, TRIM61, TRMT11, TRO, TRPA1, TRPC1, TRPC5, TRPV3, TSEN2, TSKU, TSPOAP1, TTC39B, TTC39C, TTPAL,
TTYH2, TUB, TWIST1, TWIST2, UCN2, UFSP1, USP46, UST, VASN, VAX2, VCAN, VDR, VEGFA, VGF, VGLL3, VIPR2, VSTM4, WDFY2, WDR17, WFDC1, WHRN, WNT2, WNT2B, WNT5A, WNT5B,
WWC1, XPNPEP2, XYLT1, YJEFN3, YPEL4, ZBTB12, ZC3H12A, ZCCHC24, ZEB2, ZFP36, ZMYND10, ZNF214, ZNF239, ZNF275, ZNF311, ZNF367, ZNF404, ZNF415, ZNF469, ZNF503, ZNF516, ZNF536, ZNF558, ZNF641, ZNF655,
ZNF692, ZNF703, ZNF727, ZNF883, ZP3, ZSCAN23

Set: GSE165636 0 V 4 TOFACITINIB HUMAN
Study: GSE165636
